Organism: Homo sapiens
Source: Harmonizome dataset GEO Signatures of Differentially Expressed Genes for Viral Infections
Set type: virus perturbation
Association: gene-virus associations by differential expression of gene following viral infection
Measurement: gene expression by microarray

Increased expression (300):
CNTNAP2, UBR4, ADAMTSL1, PTH2R, PLXNA2, B3GALT1, KNG1, KIF2B, GTF2A1L, NOTCH2, GPR157, TRPM8, MSX2, SYTL5, SEMA4C, OTULINL, OR13C3, AKR1D1, RAG2, ADAM30, PRPH2, WNT8A, MMP20, C14orf39, NMBR,
CXCR1, IL20RA, SP8, LRRTM4, AHCY, TNFRSF21, FSTL1, SLA, TXNDC11, OR56A5, OR7G2, PGLYRP3, OPRK1, SERPINB13, CABP7, GJD4, ASB15, GLDC, OR8H2, SERPINB4, AHCYL2, SLC17A6, DEMA1, DLX4, TEX12,
NPAS2, CPA6, ZNF628, RASD1, SLC12A1, FKBP6, CAMP, DRD1, DLEC1, DAZ2, OR2AT4, TMEM132B, OR12D3, TMCO2, ARSB, C1orf146, CUZD1, IL22, GABRA6, ERVFRD-1, ANKRD45, COPB1, GALNT17, RNF17, UNC80,
TNFSF4, ATF7IP2, FAM184A, ZDBF2, CDH19, ETV2, GPR31, RHAG, CD209, IGSF21, GRM1, MOV10L1, SLC4A10, CCR8, BCL2L1, CIB3, C19orf81, FOXN4, SLC22A13, CACNA1H, FOXO3, CDHR1, TRPV5, STPG4, TTK,
APOL2, LOXL4, GAB2, OR51B4, TTC23L, GRIK2, OR5AN1, ZCWPW2, SOX5, THSD7B, FYCO1, REXO1, HOXC10, ZBTB8B, NVL, CTTNBP2NL, TRIM56, GDF11, LOC100505767, CUL1, CCDC83, OR4C16, ACSM4, WDR19, PAK5,
TRIM42, CD47, JAKMIP2, POU1F1, GABRG2, SLC19A3, ALK, DOCK5, FOXK1, KCNJ5, CCDC110, TRIP11, DGKI, NCAM2, FABP9, DTNA, LMO4, AMY2B, LMX1A, LIPN, EXOC1, MCF2, MYBPC1, SPZ1, MYF5,
TNFSF13B, PHYHIP, HPCAL1, SPG7, SMG1, PSMD7, CCDC87, GNPTG, DOK7, ABCA12, DSC1, TRHR, SERTM1, PLCZ1, EGFR, SV2A, INSC, TRPM1, ENTREP2, AAR2, MMD2, CCDC18, FBN2, OR4D11, DMRT1,
FRZB, PDSS2, SPATS1, TAL2, FGF17, ALDOB, LUZP2, RFT1, UBL4B, DENND4C, DNHD1, IBSP, HS3ST5, OVGP1, PPM1K, CECR2, TAFA3, DLG2, GZMH, SLITRK3, CDC42EP4, ALDH1L2, GRM3, ELMO2, TTC9B,
LYZL6, SGSM2, CDH8, TESK1, CES5A, FAS, RXFP3, FEM1C, AHRR, XRN1, DKK2, MED9, CLVS2, OR4M1, KHDC3L, KCNIP2, FLOT1, SPSB1, IGFBP1, HOXD11, GAL3ST2, PKD1L2, PAX1, SLC16A5, PLA2G4E,
WWOX, KCNJ11, SERPING1, SOX8, MATN1, PTPRZ1, OLFM4, CRYBB1, SLC35F1, PCDH10, CCN6, SIM1, DCLRE1B, HS3ST2, AGMO, OR2K2, ASGR2, NPY2R, ACCSL, STYXL2, EIF3A, APEX2, SLC27A5, TRAPPC8, TMC7,
PPP1R1C, PCDH15, HAND2, PHETA2, RRP1B, SYT1, NR2E1, TFAP2C, GPATCH3, LOX, TLX1, NDST2, ACTR3B, KRT26, RS1, RAX, CALHM4, NOX1, COL11A1, CHRM2, EZR, PRR9, CASK, LRRC39, TINAGL1,
SPOCK1, IZUMO1R, REG1B, SHC4, RTP4, ANGPTL1, ZNF567, SVOP, SACK1B, NRK, POU3F3, TNIK, CAVIN3, SYCE1L, URB1, UGT2B17, MUC15, SPTY2D1, SACK1C, TDRD1, MERTK, PIP5KL1, EIF5, TRMU, SMUG1

Decreased expression (300):
CTTNBP2, CRABP1, MECOM, LUC7L3, RPS6KL1, LYPLAL1, FGF22, DDX17, SOWAHD, CDC26, LRRN3, KCTD16, SNAPC3, RNF13, DLX2, SPINK8, SLC16A14, CDKL5, VIP, IL21, SAXO5, TMEM163, PABPC4L, SRR, MRPL34,
OPCML, CIMAP1C, SEC11A, HACD1, OR56A3, PRKAR2A, COL3A1, KCTD7, LRRTM2, SDR39U1, EML4, LHCGR, CCDC7, VDAC3, MAPK8, SLC35F3, NANOS2, FANCG, PPAT, FBLN5, OR6C2, TRIM7, SHE, CASD1, SH3GL2,
SLC22A2, MPHOSPH8, MSL3, TNNI3K, SLC25A46, OR5B17, KCNIP4, N4BP2, SKA2, NUDT11, ZNF565, SRPK2, KRR1, GLB1L, PGR, AMBN, CCDC70, NR2C1, MRPL13, ELMOD1, THOC7, SMAD5, GDNF, THNSL1, PBRM1,
CCDC182, OTOP3, USP34, ASB17, TAF2, PGAP1, KLHL10, PIK3CB, TMEM74, TMEM278, ZNF420, AMMECR1L, SKIDA1, NGLY1, EDARADD, GPR26, SLC17A1, SUN3, ZNF407, NHLRC2, HAND1, ZNF804B, MOB4, FBXO46, PANK1,
NCALD, ZNF454, SCAI, SANBR, SCG2, MAP4K4, STX6, CADPS2, MBTD1, PEPD, CANX, TPK1, MFSD6, NDP, ZNF322, SUGT1, CABP5, FBXL2, ANGEL2, RPS5, HSBP1L1, G2E3, PTK2, SLC9A2, C3orf18,
GGA2, ATF2, LOC285423, HIGD1C, KIRREL3, JAZF1, TCERG1L, PIK3R3, PCSK5, ETAA1, SNX9, MEX3B, SLAIN2, IMPA1, CAPN6, PCDH8, MCOLN3, ARHGAP20, CA10, WNT11, NKIRAS1, LGI1, NPDC1, LYSMD4, SNTG1,
PROK2, ORC4, POC1B, NKAIN2, TNMD, ORMDL1, IQCE, ST8SIA4, VSTM2A, QRICH1, MRPL49, BZW2, SERINC5, KIF3B, TDRD5, SPAG17, GPR27, PACRGL, FRK, TRAM1L1, GML, KLHL14, RNF138, CSNK2A2, AASDHPPT,
NEUROD6, TKTL2, FOXE1, KIR3DL3, TGIF2, HS6ST2, RFX6, ARMC2, SOX4, TAF1A, DEPDC5, MRPL50, EPB41L5, SLC6A5, TCHHL1, OR8H1, USP40, ZNF608, FSTL3, ZMYM4, TEX13A, HELT, POLR1B, VPS13B, AHCYL1,
PTPN11, STRADA, MAGI1, STRADB, RP1, CHST13, AKIP1, ZSCAN21, NRP2, DYNC2H1, ADPRH, ERGIC2, FOXD1, PIP4P2, PROM2, GNG5, TIMM8B, KIAA1755, SOAT1, OR52I2, ANKRA2, PHF20L1, GPD2, SARM1, XRCC5,
AIMP1, ANKRD34A, AMDHD1, NOBOX, ZNF385B, DACH2, NKX2-1, DENND4A, SNX18, OR7G1, B4GALNT3, ACBD5, DPY30, ABRAXAS2, MMP24, BCL2, SLC6A6, PSPC1, TOR2A, HHIP, ZIK1, ZNF667, RNF144A, PHYHIPL, CLEC4G,
CTHRC1, ATG4C, LCOR, SENP7, TMEM117, CTBP2, SLC9A3, MYO5C, ERF, LUC7L2, MAB21L1, PSIP1, H2BW2, MAS1, OR4K2, MANSC1, LYRM2, KCNA4, ACTRT1, FADS3, HPRT1, VPS13A, ZMYND11, ZNF655, CTNNAL1,
CCDC12, NUMBL, USPL1, RNF19A, RPRD2, EIF2AK3, OR4K5, CASP2, RUBCN, RGL1, ARHGAP28, VSTM5, PDILT, IER3IP1, SPATA46, RASGRF1, SLC39A9, DBX2, MINAR1, GCM1, FKBP3, GRIN3A, CBLN4, SHPRH, SNX16

Gene set: A-Vietnam-1203_CIP048_RG4-2004(H5N1)PB2-627E_2day-MOI-10^4_None_GSE43301
Study: GSE43301
Link: http://www.ncbi.nlm.nih.gov/geo/query/acc.cgi?acc=GSE43301
